Gene list: Genes Down-Regulated In 4-Deoxypyridoxine Treated STHdhQ111 Vs Control GSE129143
Species: Mus musculus
Database: Enrichr library HDSigDB Mouse 2021
Study: GSE129143
Set type: gene signatures collected for Huntington's disease research
Resource: https://www.hdinhd.org/

Genes (926):
Kank1, Tns3, Asxl2, Caprin1, Ascc2, Caskin2, Spg11, Mast4, Erc1, Dag1, Dnmbp, Mgat3, Phactr4, Atl3, Hectd4, Trpc4ap, Nsf, Nup160, Fam13b, Klf11, Fzd6, Sec23b, Pak2, Rpa1, Ddi2,
Taf1, Myo10, Iqgap1, Rrn3, Dnajc16, Itpr3, Nup50, Kctd20, Gon4l, Hmgxb3, F8, Apc, Herc2, Aldh3a2, Ercc3, Lin54, Atg2a, Setd1b, Ppm1f, Cep104, Arhgef17, Thsd7a, Chtf8, Mcm2, Ckap5,
Klf10, Celf1, Rbm45, Dync1h1, Syne2, Ncoa5, Pcsk7, Slc36a1, Elp1, Pmpca, Raf1, Pkp4, Setd7, Arhgap19, Snx19, Eps8, Ube3b, Abl2, Glyr1, Ap2b1, Dicer1, Ano6, Ahctf1, Inppl1, Bag6,
Akap11, Ahnak, Nup153, Pds5b, Sptan1, Ubqln1, Phf3, Lig4, Rapgef2, Lrp6, Cemip2, Gcn1, Eml6, Kctd10, Sptbn1, Uba1, Cmtm4, Atp9b, Wdr6, Ogfod1, Adam17, Mtcl1, Copg1, Kat6a, Ube3c,
Sec23ip, Dock5, Ddhd2, Setx, Imp4, Ppp2r1b, Nup133, Ulk1, Usp19, Rapgef1, Trappc11, Rapgef6, Cplane1, Vps35, Pdp2, Prpf4, Mideas, Bcorl1, Neo1, Kpna6, Garre1, Pip5k1c, Rxra, Baz1b, Tjp1,
Diaph1, Niban2, Snx27, Sec24b, Upf1, Sntb2, Ubr5, Atg16l1, Tbc1d14, Mfap3, Lrch3, Adcy9, Rab11fip3, Slc41a1, Syne3, Fbxw8, Fbxl18, Ighmbp2, Pitpnb, Tox4, Ubr4, Tiam2, Bnc2, Arfgef2, Ppfia1,
Cnot1, Klhl18, Phldb1, Lmnb2, Ttpal, Ccnj, Chmp4c, Srrm2, Fzd5, Rprd2, Nr2c2, Nvl, Otud7b, Gpalpp1, Golm1, Mrtfb, E2f7, Rnf40, Eftud2, Stard4, Nup98, Vps26a, Dip2a, Dstyk, Ap2a2,
Map3k3, Zyg11b, Thrap3, Lmbrd2, Iffo2, Ankhd1, Dlst, Nsd2, Vps26c, Rrm1, Smurf1, Gak, Ncapd3, Igf2r, Kif13b, Chd3, Ctnnb1, Ppm1l, Aacs, Lcor, Cds2, Edc4, Rab3gap1, Mta2, Ddx23,
Fam120c, Crybg1, Med14, Nbas, Gbe1, Usp32, Srsf1, Kdm3b, Slf2, Srsf2, Slc11a2, Zswim4, Nup214, Lyst, Fam76a, Osbp, Gpd2, Mtmr9, Cep170, Sos2, Vash2, Gxylt1, Aqr, Snx30, Ncoa3,
Ints14, Dhx30, Vps33a, Cbl, Kif5b, Clint1, Zswim8, Rad54l2, Man1b1, Myo9b, Gtf2i, Aff1, Bptf, Ctdsp2, Gigyf2, Atp6v0a1, Stk35, Arcn1, Usp24, Kif1b, Actr1b, Ube4b, Armh3, Kdm2a, Xpo7,
Elovl6, Ndst1, Tom1l2, Eif2ak1, Aff4, Mtcl2, Smpd4, Cachd1, Adnp, Luzp1, Flcn, Ppp6r3, Cdon, Sec31a, Clec16a, Ddx6, Hipk1, Foxk1, Nfrkb, Mtmr12, Bcor, Arsb, Cltc, Map4k4, Casp9,
Mlec, Mrs2, Tram2, Atp7a, Nup205, Rubcn, Myo5a, Ncbp1, Pik3cb, Bid, Secisbp2l, Hjurp, Clcn5, Fam168b, Adgrl3, Prrg4, Atg14, Zfyve16, Nol9, Sptlc1, Antxr2, Arhgap28, Hdlbp, Esco1, Rbsn,
Il17rd, Nckap1, Larp4, Arid1a, Man1a2, Ctif, Tgfbr2, Birc6, Tollip, Ankrd52, Fancm, Slx4, Pcyt1a, Mapk14, Camsap1, Opa1, Kif3b, Klf13, Bbs9, Pkn2, Trrap, Utp20, Foxk2, Lig3, Fbn2,
Slc12a6, Cbx5, Stt3b, Arhgef18, Nudcd3, Mcm5, Prdm4, Polr2a, Txnip, Mims1, Ldlr, Virma, Ago2, Rmnd5a, Mmab, Sos1, Bach1, Exoc3, Dst, Ppp4r1, Polr3b, Ston1, Exosc10, Htt, Etv6,
Ap3d1, Fryl, Rpap1, Atp6v0a2, Wdfy3, Map3k4, Nrf1, Osbpl2, Stat6, Trappc10, Uprt, Mef2d, Sbno1, Acly, Reep3, Creb3l2, Timp2, Eml4, Trpm7, Kdsr, Hip1, Macf1, Tedc1, Zzef1, Akap12,
Iqgap3, Pard3, Wdr62, Abcb10, Loxl4, Acox1, Clip1, Plekhh2, Txlna, Tep1, Tmem131, Cabin1, Gle1, Akap13, Irgq, Tmppe, Cherp, Myof, Gusb, Arnt, Tacc2, Ap4e1, Wasf2, Flnc, Flnb,
Sgpl1, Atp8b2, Axin1, Uba2, Stx17, Rptor, Kdm5c, Dip2b, Glt8d2, Tiam1, Tnrc6c, Irs1, Vps50, Uck1, Myo1c, Ibtk, Pi4ka, Arhgap23, Ptpn1, Ptcd1, Washc5, Ints3, Tgfbrap1, Spring1, Arhgef11,
Casc3, Eaf1, Trip12, Galc, Icmt, Arhgap1, Atm, Traf3, Septin11, Mbd1, Ttll5, Aco1, Pank3, Zw10, Ap1b1, Mcm3ap, Dlg5, Stag1, Slc6a6, Synj1, Pip4k2b, Snx29, Dsp, Fam91a1, Afdn,
Notch2, Ncor2, Bicd2, Zbtb40, Nipbl, Atxn1l, Tbc1d9, Fndc3b, Trak2, Numb, Faf2, Txndc11, Ccny, Cdc42bpa, Fan1, Knl1, Vcl, Bahcc1, Dnmt1, Ccdc93, Tle1, Hectd1, Efr3a, Prrc2c, Gpd1l,
Pole, Kpnb1, Uvrag, Pik3r4, Zscan25, Lipa, Zbed4, Tmem170b, Gli3, Tln1, Wdr33, Dnajc13, Pggt1b, Dock9, Smg5, Asap2, Ppfibp1, Mtmr4, Rab43, Cep350, L3mbtl2, Rnf216, Gmfb, Pcyt1b, Plxnb2,
Map1a, Gapvd1, Pkd1, Mast2, Mlxip, Ablim1, Sh3pxd2a, Zc3h7b, Tnfaip1, Smg1, Kif14, Lrba, Copa, Prkx, Tbc1d25, Alg1, Prpf8, Tsc1, Rasal2, Alms1, Mon1b, Pik3c3, Lrpprc, Fasn, Timm29,
Stk4, Ago1, Cdan1, Phrf1, C2cd3, Bcr, Rnf10, Arhgef12, Atp2a2, Urb2, Bdp1, Ptpn11, Ncapg2, Map3k7, Heatr5b, Lrrk2, Elac2, Slain2, Nol10, Smcr8, Scaf8, Spen, Oxsr1, Ppp1r13b, Sufu,
Dync2h1, Dot1l, Xpnpep3, Osbpl11, Cyfip1, Tnrc18, Gxylt2, Ddx19b, Cpsf1, Cog3, Usp34, Hspg2, Rbm41, Tnpo2, Brd2, Limch1, Hivep1, Ptpn21, Zcchc14, Amot, Chd8, Ubap2l, Ptpn14, Wdr81, Nagpa,
Srrt, Arhgap31, Ncapd2, Usp31, Edem3, Pptc7, Fbxo10, Capn10, Jade2, Phf8, Setd1a, Rbm15b, Nup107, Ranbp10, Gtf3c4, Myo18a, Hipk2, Plec, Atp6v1a, Sh3rf1, Wdhd1, Dgcr8, Ncoa2, Atg2b, Ipo9,
Tmem164, Ep400, Abca3, Tmem127, Itsn1, Dop1a, Dcaf7, Jmjd1c, Gpr107, Wbp1l, Cpd, Arhgap35, Ripk1, Arfgap2, Ncoa6, Ash1l, Psme3, Mbnl3, Kif3c, Snrnp200, Paxip1, Kif24, Mtmr3, Maml1, Dffa,
Nt5dc3, Aspm, Usp54, Abca9, Sec24d, Ift122, Natd1, Herc1, Ptbp1, Peak1, Adnp2, Pcdhgc3, Ltn1, Cic, Hmbox1, Tbc1d20, Pcnt, Klhl11, Pik3r3, Psme4, Tubgcp6, Dnajc5, Dido1, Dock1, Tbc1d1,
Pmm2, Slc36a4, Clasp1, Sgcd, Wdr7, Ets1, Specc1l, Npat, Specc1, Actl6a, Jmy, Gosr2, Pdxdc1, Cacul1, Espl1, Huwe1, Exoc6b, Rnf4, Mpdz, Ccdc186, Abl1, Med13, Flna, Pdcd6ip, Strn,
Slc39a9, Rab3gap2, Abtb2, Nde1, Ganab, Nbea, Abcc5, Mapkap1, Nup188, Cyth3, Bcl2l13, Nek9, Pdpr, Vps13c, Tead1, Uhmk1, Zbtb39, Cmip, Mcm9, Bub1b, Syne1, Hif1an, Rgp1, Sfswap, Tigar,
Dgcr2, Mapk6, Tbcd, Stk24, Hcfc1, Epg5, Igf2bp3, Srebf2, Agl, Tob2, Zdhhc5, Tstd2, Myh10, Utrn, Tsc2, Abca2, Lmtk2, Sh3gl1, Als2, Slc25a44, Rttn, Sipa1l3, Atg13, Epb41l2, Mief1,
Phc3, Prrc2b, Uggt1, Fubp3, Vps11, Tbc1d15, Galnt7, Aak1, Tbl2, Cyb5d1, Ilf3, Mtor, Gabpb2, Anapc1, Anln, Chd9, Aar2, Parva, Tnpo1, Lman2, Dnm2, Depdc5, Pola1, Atp11a, Eif4ebp2,
Atp13a3, Vwa8, Dusp11, Ctnnd1, Wdr47, Gpam, Arrdc4, Ubn1, Prr14l, Faxc, Tesk2, Cdk13, Dhx9, Nhlrc2, Lancl3, Ubr1, Rabgap1, Smarcc1, Castor2, Ddr2, Fus, Mbtps1, Tada2b, Wdr48, Eif4g1,
Srcap, Smad3, Slc60a1, Mink1, Arnt2, Sbf1, Kidins220, Kdm3a, Smg8, Btbd7, Ptprf, Sec24c, Tanc1, Med17, Trappc8, Madd, Gcc1, Cap1, Galnt4, Cpt1a, Tbl1x, Farp1, Zc3h12c, Hectd3, Cttn,
Tulp4, Flii, Stk10, Zfyve26, Polr3a, Usp7, Asxl1, Tnrc6b, Ankib1, Gsk3b, Cdk12, Dennd4c, Itpripl2, Pik3c2a, Abhd2, Lrrk1, Tubgcp3, Ammecr1, Atrn, Add3, Uggt2, Mon2, Etv3, Ptar1, Gabpa,
Bcas3, Kpna1, Ttf2, Cand1, Vps13d, Prrc2a, Taf2, Ralgapb, Pdpk1, Stat5a, Klhdc10, Zfp957, Xrn2, Snx9, Med13l, Farp2, Ctr9, Sec14l1, Eif2ak3, Rab31, Rc3h1, Vps13b, Unc119b, Gbf1, Itsn2,
Tet3, Ric1, Pcdh19, Usf3, Ddx46, Sik2, Arrb1, Cyb5b, Mlst8, Arhgef40, Ep300, Fbn1, Dnajc3, Gosr1, Drosha, Plxna2, Xrn1, Gse1, Vps26b, Cry2, Prpf19, Zhx3, Sel1l, Xpo5, Lpgat1,
Cklf, Tom1, Myo1e, Senp1, Topbp1, Rfc1, Ddb1, Baz2a, Acaca, Kntc1, Nploc4, Med12, Camsap2, Mfn2, Mtmr1, Pex26, Psmd2, Me2, Nnt, Crkl, Polr1a, Eme2, Chd4, Cert1, Fkbp15,
Pitrm1, Pcdhgb7, Sec16a, Nemp1, Tead4, Nynrin, Hmgcr, Lrp1, Slc38a2, Med22, Nfkb1, Cad, Gtf3c2, Prdm2, Tnks, Ppat, Pou2f1, Dcaf1, Lpin1, Camk1d, Arhgap21, Trio, Klhl20, Pacs2, Slc20a1,
Gga2
